# MCF7 SODIUM PHENYLBUTYRATE 1ΜM 24H

Organism: Homo sapiens
Source: Enrichr library Sciplex Drug Perturbation Signatures 2025
Set type: genes differentially expressed after treatment with a drug or compound
Resource: https://jaspar.elixir.no/

Up-regulated or higher (498):
ABHD2, ABLIM1, ACAP2, ACBD6, ACIN1, ACSL3, ACSS3, ACTG1, ACTR2, ADAR, ADNP, ADRM1, AFDN, AFF4, AGPAT3, AHCYL1, AK1, AKAP9, ALCAM, ANK3, ANKRD28, ANO6, AOPEP, APP, ARF1,
ARFGEF3, ARHGAP12, ARID4A, ARIH1, ARL15, ARL6IP1, ASAP2, ASPH, ATP5F1E, ATP6V0A1, ATP8B1, ATXN3, AXIN1, B4GALT1, BABAM2, BASP1, BAZ2B, BCAP31, BCL2, BCL2L1, BDP1, BEX3, BMPR2, BRAF, BRD4,
BRK1, BROX, BRWD3, BSG, BUD23, CACNA1D, CALCR, CALM2, CAPRIN1, CCND3, CD151, CDK12, CDR2, CDV3, CHD4, CHST15, CLASP2, CLDN3, CLTC, CNKSR3, CNOT1, COL12A1, COL4A5, COL4A6, CORO1B,
COX6A1, COX6B1, COX8A, CRACDL, CSDE1, CST3, CTDSPL2, CYB561, DAAM1, DAD1, DAXX, DBI, DCBLD2, DCDC2, DDAH1, DDX54, DDX6, DECR1, DHTKD1, DHX36, DLG5, DMD, DMXL2, DNAH14, DNAJB6,
DNPEP, DOCK1, DOCK4, DOP1B, DPEP2, DSPP, DTWD1, DYNC2I2, ECE1, EEF2, EEIG1, EHMT1, EIF1, EIF3A, EIF3B, EIF3H, EIF4B, EIF4G1, EIF5, EIF5B, ELP2, ENO1, ENSA, EPS15, EPS15L1,
ERN1, ETF1, EXOC4, FAF2, FAM91A1, FBXW7, FLNA, FMN1, FNBP4, FOXA1, FOXO1, FOXO3, FREM2, FTH1, FTL, FUT8, FZR1, GAPDH, GAS2L3, GK5, GNA11, GNA13, GNA14, GNPNAT1, GOLGA4,
GOLM2, GPATCH2, GREB1, GSE1, GTPBP4, H1-10, H3-3B, HACD2, HDGF, HDLBP, HELZ, HERC1, HERC2, HERC3, HIF1A, HMGCR, HMGCS1, HMGN1, HP1BP3, HSF1, HSP90AB1, HSPB1, HSPBP1, HUWE1, IGSF1,
IKZF2, IL13RA1, ILF3, INPP4B, INTS11, IP6K1, IPO7, IQGAP1, ISG20L2, ITPR3, KALRN, KAT6B, KCMF1, KDM4B, KDM6A, KLF6, KLHDC10, KRT8, KRT81, KTN1, LAMP2, LARGE1, LCOR, LIMS1, LIN7A,
LMBRD2, LOC102724023, LOC112694756, LONP2, LRRFIP1, MACC1, MACROH2A1, MAL2, MALRD1, MAP2K4, MAP3K2, MARCKS, MAST4, MBOAT7, MBTD1, MBTPS1, MCM4, MED13L, MEPCE, MLLT10, MPHOSPH10, MSI2, MSMO1, MTDH, MTSS1,
MUC5AC, MYH14, MYH9, MYL6, MYLIP, MYO9A, NADSYN1, NDUFB2, NEDD4L, NEO1, NFE2L1, NLN, NOL10, NPAS3, NPEPPS, NPLOC4, NPM1, NPTN, NRIP1, NSMCE2, NUCB2, NUDT4, NUMB, NUP214, OGA,
OPA3, OSTC, P4HB, P4HTM, PABPC1, PARD6B, PATJ, PBX1, PCBP2, PCED1B, PCF11, PCNX1, PDCD6, PDXK, PERP, PFKP, PGCKA1, PHACTR4, PHF14, PHF21A, PIGT, PITPNC1, PKM, PKN2, PLEC,
PLXNA4, POLR2L, POTEF, PPM1D, PPP1CA, PPP1R12A, PPP1R13B, PPP2R3A, PPP3CB, PRAG1, PREX1, PRICKLE2, PRKCI, PRKCSH, PRKDC, PROC, PRPF40A, PRR11, PSMB5, PSMD14, PSMD6, PTBP1, PTBP3, PTPN1, PTPRA,
PTPRF, PTPRK, PUM3, RAB31, RAB6A, RABGAP1L, RABL6, RACK1, RARS1, RARS2, RASGRP1, RBM3, RBMX, RECQL5, REEP5, RERE, RHOA, RHPN2, RIC1, RIGI, RIPK2, RNASE1, RNASE12, RNF169, RPAIN,
RPL13A, RPL14, RPL15, RPL18, RPL19, RPL23, RPL30, RPL31, RPL32, RPL35, RPL35A, RPL37, RPL37A, RPL38, RPL39, RPL5, RPL7A, RPL8, RPLP0, RPLP1, RPS11, RPS16, RPS17, RPS18, RPS21,
RPS27, RPS27A, RPS28, RPS29, RPS3, RPS6KA3, RPS6KA5, RREB1, RRM2B, RRP1B, RSF1, RSL1D1, RSL24D1, RSU1, RTN4, RYBP, RYK, S100A11, SACK1B, SASH1, SCAI, SCD, SCFD2, SEC11A, SEC24C,
SEPHS1, SERBP1, SERINC5, SERPINA3, SET, SFT2D2, SFTPA2, SGCG, SGMS1, SH3BP5, SH3D19, SHTN1, SIKE1, SKIL, SLC25A25, SLC38A1, SLC39A11, SLC39A6, SLC6A4, SLC7A2, SLTM, SMAD3, SMARCC1, SMC3, SMIM14,
SMURF2, SNF8, SOD1, SPATA17, SPECC1, SPOPL, SRGAP1, SRP14, SRSF10, SRSF11, SSNA1, SSR4, ST8SIA4, STAT3, STK38, STK4, SULF2, SUMF1, SURF4, SYNCRIP, TAF3, TAMM41, TANK, TBC1D16, TCERG1,
TFF1, THBS1, THSD4, TICRR, TJP2, TLK1, TMBIM6, TMCC1, TMEM131, TMEM150C, TMPRSS4, TNRC6A, TOGARAM1, TOP1, TOP2A, TOPBP1, TOR1AIP1, TPD52, TPGS1, TPI1, TPM1, TPM4, TPR, TRAPPC6B, TRIM25,
TRIP11, TUBA1B, TUBA1C, TUBB, UACA, UBE2B, UBE2E2, UBE2I, UBR5, UBXN4, UGCG, UHMK1, ULK1, USP7, UVRAG, VAV3, VCL, VEZF1, VPS45, VPS72, WASHC4, WWC1, WWP1, WWTR1, XBP1,
XIAP, YIPF4, YLPM1, YME1L1, YWHAZ, ZC3H4, ZDHHC20, ZDHHC9, ZKSCAN1, ZMYM2, ZNF141, ZNF148, ZNF212, ZNF217, ZNF331, ZNF367, ZNF518A, ZNF638, ZNF75A, ZNF839, ZNF91, ZNRF1, ZZEF1

Down-regulated or lower (500):
AARS1, ABAT, ABCA12, ABCB9, ABCC1, ABHD18, ABL2, ABR, ACACA, ADAMTS19, ADARB1, ADCY1, ADCY9, ADGRV1, AFG2A, AGAP1, AGR2, AIG1, AKAP13, AKAP8, ALKBH1, ALMS1, AMFR, AMZ1, ANKRD11,
ANKRD26, ANKRD50, ANKS1A, ANKS1B, ANO10, APBB2, AQR, AREG, ARFGAP2, ARFGEF2, ARFIP1, ARHGAP21, ARHGAP35, ARHGEF11, ARHGEF12, ARMC9, ARRB1, ASAP1, ASCC3, ASH1L, ASXL2, ATAD2, ATE1, ATL2, ATP9A,
ATP9B, ATRNL1, AUTS2, BCAS2, BCAS3, BCL9L, BIRC6, BLM, BMP7, BMPR1A, BPTF, BRD3, BRIP1, BTBD2, CA2, CACNG4, CAMKMT, CAMSAP2, CASK, CCDC170, CCDC47, CCDC7, CCND1, CD81, CDC27,
CDC42, CDC42BPB, CDC73, CENPT, CEP95, CFAP44, CFDP1, CHD1, CHD9, CHFR, CLASP1, CLSTN2, CMTM4, CNOT2, CNOT6L, COG5, CPSF2, CRYBG1, CSNK2A2, CTNNA1, CTNNBL1, CUEDC1, CUL3, CUX1, CYBA,
DCAF6, DCPH1, DCTN4, DDX17, DENND1A, DIAPH2, DLG1, DLGAP5, DNAJC22, DNAJC5, DNM2, DNMBP, DPY19L4, DTNA, E2F7, ECI1, EDF1, EDRF1, EEF1D, EFNA5, EFR3B, EIF2AK2, EIF3D, EIF4G3, ELF3,
ELK4, ELOF1, EML4, EMP2, EPB41L2, ERBB4, ESR1, ETFA, EXOC6, EXOC6B, FAM120B, FAM20B, FANCC, FANCI, FARS2, FCHSD2, FLOT1, FNBP1, FNDC3A, FRMD5, FRMPD1, FUS, GAA, GARRE1, GATA3,
GATAD2B, GFPT1, GLCCI1, GLO1, GMDS, GNB1, GPATCH8, GPC6, GPR137, GPR137C, GRB2, GRTP1, GTF2IRD1, GTF2IRD2B, HEATR5B, HECTD4, HELLS, HERC4, HIPK2, HM13, HNRNPA3, HNRNPF, HOMER2, HS3ST5, HS6ST3,
IFI6, IGF1R, IGFBP5, IGSF3, IL17RA, IMMP2L, IPO9, ITGAV, ITGB1, ITGB4, ITGB5, ITPRID2, JARID2, JMJD1C, KANK2, KANSL1, KDM2A, KIAA0513, KIAA1671, KIF5B, KLHL20, KRT18, KRT19, KSR2, KYNU,
LARS2, LATS1, LDLRAD4, LGALS3, LLGL2, LMNA, LNPEP, LRBA, LRIF1, LRP1B, LRPPRC, MACROD1, MACROD2, MAML3, MAP2K1, MAP3K9, MAP7, MAPK8, MARK3, MAU2, MBD5, MCM3AP, MCMBP, MDGA2, MDM2,
MED12L, MEIS1, MIA3, MICAL3, MIDEAS, MIDN, MKI67, MMS22L, MON2, MPZL1, MRC2, MROH1, MRPL9, MYCBP2, MYO19, MYO1B, MYO5C, MYO6, N4BP2L2, NAA10, NAP1L1, NCAPG2, NCOA1, NCOA3, NCOR1,
NCOR2, NDUFV3, NF1, NFAT5, NFATC2IP, NHS, NIN, NIPBL, NMD3, NOS1AP, NOTCH3, NPAS2, NR3C1, NRBP1, NRG3, NRP1, NSD2, NT5C2, NUCKS1, NUDCD3, NUP107, NUP210L, NXNL2, OGDH, OLA1,
OSBPL10, OSBPL9, PA2G4, PACS1, PALLD, PAN3, PARD3, PARD3B, PAWR, PBX3, PCBP3, PCNT, PCNX4, PDS5B, PDSS2, PEAK1, PFKL, PFN1, PHACTR2, PHB2, PHF12, PHF20, PI4KB, PICALM, PIK3CA,
PIP4K2A, PITPNA, PKN1, PLEKHA7, PMEPA1, POC1B, POLA1, PPA1, PPA2, PPM1E, PPM1H, PPP1R12B, PPP2R2A, PPP2R2D, PPP2R5A, PPP2R5C, PPP3CA, PPP6R2, PRKCA, PRKCE, PRKD1, PRKG1, PRMT2, PRPF38B, PRRC2B,
PRXL2A, PSD3, PSMD4, PSME4, PSPC1, PSPH, PTCD3, PTEN, PTPRE, PTPRJ, QSER1, R3HDM1, R3HDM2, RAD51B, RAD9A, RALGAPB, RANBP17, RASAL2, RBBP4, RBFOX2, RBM12B, RBM28, RBM39, REV1, REV3L,
RMDN3, RNF10, RNF130, RNF216, RNF38, ROCK2, RPL27A, RPL29, RPN1, RPS4X, RPS6KB1, RPS8, RPS9, RPTOR, RTF1, RTN3, RUNX1, RXRA, S100A13, SAMD4A, SAP130, SAPCD2, SCAF11, SCAF8, SCAMP2,
SCARB2, SCUBE2, SDC1, SDHA, SEC24A, SEMA3C, SENP2, SENP6, SEPTIN9, SERP1, SETD1B, SF3B2, SFPQ, SFXN2, SHANK2, SIK3, SIPA1L1, SKAP2, SLC16A7, SLC1A5, SLC25A29, SLC44A2, SLX4IP, SMAP1, SMC4,
SMG7, SMIM44, SNRNP70, SNW1, SNX25, SNX5, SPAG9, SPATS2, SPATS2L, SPC24, SPIDR, SRBD1, SSH2, STARD10, STAU2, STRN3, SUGP2, SUPT6H, SVIL, SYCP2, SYNJ2, SYT1, SYTL2, TANC2, TAOK3,
TAPBP, TBC1D22A, TBC1D2B, TBC1D5, TBCK, TCF25, TCF7L1, TELO2, TENT2, TEX14, THADA, THRB, TLE1, TLK2, TMEM120B, TMEM131L, TMEM178B, TMTC2, TOM1L2, TOP6BL, TPCN1, TPP2, TRAM1, TRAP1, TRAPPC10,
TRAPPC8, TRAPPC9, TRIM14, TRIM37, TRIM65, TRPM7, TRRAP, TTC28, TTLL10, TYW1B, UBC, UBE2E3, UBR1, UBR3, UCP2, UGDH, UIMC1, USP32, USP34, USP54, USP6NL, VAPB, VGLL4, VKORC1L1, VPS13A,
VPS13B, VPS54, VSIG10, VTA1, VTI1A, WASL, WDR45, WIPF2, WRN, WWOX, XPO4, XPR1, XRN1, XYLT1, YAP1, YTHDF3, ZCCHC7, ZDHHC17, ZER1, ZFAND3, ZFP36L2, ZNF398, ZNF652, ZNF75D, ZSCAN5A
